Organism: Homo sapiens
Source: Enrichr library LINCS L1000 Chem Pert
Set type: genes differentially expressed after treatment with a drug or compound
Resource: https://clue.io/

Up-regulated or higher (104):
AASS, ABCA5, ABCD3, ADH5, AKAP13, ANKRA2, AP1S1, AP1S2, ARHGAP19, ARHGAP33, ARHGAP35, ARL6IP1, ATP6V0A1, ATP8B2, AURKA, BRCA2, BRD3OS, BTD, CALU, CCDC92, CCND2, CD164, CD7, CDC42, CEP104,
CLTA, COL4A3, COPZ2, CTRB2, CYB561, DCAF11, DDX31, DKFZP434A062, DNMT1, DOCK6, DPT, DR1, DTL, DTNA, DYSF, ECPAS, EN1, FBXO7, FBXO9, FGA, FGFR4, GBP2, GCLC, GJB3, GJB5,
GRK6, HAVCR1, HEY1, HMOX1, HNF4G, HNRNPR, HSP90B1, HUNK, HUS1, ID3, ID4, IFT81, IMPDH1, IPO7, IPO9, ITPK1, IVD, KIAA0319L, KRT31, MAP7, MARS1, MCTP1, MPP3, MPZL1, NCAPD2,
NOX1, NOX4, NPAS1, NPRL3, NR0B1, NR0B2, NR3C1, NR4A2, NRG1, P2RY2, PAX4, PHGDH, PIGH, PLCE1, PPP6R1, PPWD1, PRDM16, PRKCI, PRPF18, PSD4, PTK2B, PTMA, RTN3, SFRP1, SMYD3,
SOS2, TAF1A, UBE3C, ZWILCH

Down-regulated or lower (94):
ACO2, ACOT9, ACVRL1, AMBN, AOX1, API5, ARHGAP25, ARID5B, ARL4D, ASGR2, ASIC2, ATP11B, ATP2B2, ATP6V0C, ATXN3L, ATXN7L1, BEX4, BLOC1S1, BRCA2, BUB1, C5, C6orf62, CACNB1, CAPG, CASP6,
CCL5, CCN2, CCND3, CD63, CDC42BPA, CDC5L, CDK19, CENPS, CHAT, CLTB, CNOT4, COL19A1, COPB2, CPS1, CRB1, CREBBP, CTNNBIP1, CTRL, CWH43, CXCR5, CYP2A7, CYP39A1, DEPDC1, DNAJC22, DNPH1,
EHMT1, ENDOU, ESRP2, FMO2, FN1, GABBR2, GAR1, GNPDA1, GPATCH8, HARS1, HDAC6, HESX1, HR, HS3ST1, HSD17B12, IGF2BP2, IL13RA1, ITGA6, KCNS3, KIF20A, LOC100508797, MDN1, NPEPL1, OXA1L, PAIP1,
PLEKHH3, PLP1, PLS3, PLSCR4, PPIL2, QTGAL, RAB11FIP2, RLBP1, SERPINB3, SLC25A16, SLC38A6, SLC38A7, SMIM8, SMNDC1, SPRED2, ST6GAL1, TMCO1, WASHC5, ZNF451

Gene list: CPC006 SKM1 6H-auranofin-10.0
